Screen: Decreased resistance to drug in CH12F3, Pirarubicin 50 nM
Species: Mus musculus
Database: BioGRID ORCS
Description: The authors combined chemical screens using 36 DNA-damaging compounds with targeted CRISPR knockout screens focused on 414 DNA repair genes in the mouse CH12F3 lymphoma cell line.
Cells: CH12F3 (Lymphoma Cell Line)
Setup: Drug Exposure, 12 Days, Pirarubicin 50 nM
Phenotype: response to chemicals
Library: CRISPRn targeted mouse library (Liu, 2020) (CRISPRn, knockout, Cas9)
Format: Pool, negative selection
Genes scored: 566
Analysis: MaGeCK
Hit criterion: Score.1 (p-Value) < 0.05 AND Score.2 (FDR) < 0.05
Study: Liu X (2020), PMID 32355287

Hits (64):
- Abraxas1 (BRCA1 A complex subunit): p-Value 4.96e-06
- Fancb (Fanconi anemia, complementation group B): p-Value 4.96e-06
- Fancm (Fanconi anemia, complementation group M): p-Value 4.96e-06
- Lig4 (ligase IV, DNA, ATP-dependent): p-Value 4.96e-06
- Nhej1 (non-homologous end joining factor 1): p-Value 4.96e-06
- Ercc6l2 (excision repair cross-complementing rodent repair deficiency, complementation group 6 like 2): p-Value 4.96e-06
- Ube2t (ubiquitin-conjugating enzyme E2T): p-Value 4.96e-06
- Babam1 (BRISC and BRCA1 A complex member 1): p-Value 4.96e-06
- Fancl (Fanconi anemia, complementation group L): p-Value 4.96e-06
- Mcm9 (minichromosome maintenance 9 homologous recombination repair factor): p-Value 1.49e-05
- Fancg (Fanconi anemia, complementation group G): p-Value 2.48e-05
- Faap100 (Fanconi anemia core complex associated protein 100): p-Value 2.48e-05
- Rad52 (RAD52 homolog, DNA repair protein): p-Value 2.48e-05
- Helq (helicase, POLQ-like): p-Value 3.47e-05
- Xrcc6 (X-ray repair cross complementing 6): p-Value 3.47e-05
- Brcc3 (BRCA1/BRCA2-containing complex, subunit 3): p-Value 4.47e-05
- Baz1b (bromodomain adjacent to zinc finger domain, 1B): p-Value 4.47e-05
- Poll (polymerase (DNA directed), lambda): p-Value 6.45e-05
- Foxm1 (forkhead box M1): p-Value 6.45e-05
- Pold1 (polymerase (DNA directed), delta 1, catalytic subunit): p-Value 7.44e-05
- Fancd2 (Fanconi anemia, complementation group D2): p-Value 8.44e-05
- Fancc (Fanconi anemia, complementation group C): p-Value 8.44e-05
- Ube2a (ubiquitin-conjugating enzyme E2A): p-Value 9.43e-05
- Fzr1 (fizzy and cell division cycle 20 related 1): p-Value 0.000114
- Smarca5 (SNF2 related chromatin remodeling ATPase 5): p-Value 0.000124
- Xrcc5 (X-ray repair complementing 5): p-Value 0.000144
- Polq (polymerase (DNA directed), theta): p-Value 0.000184
- Mdc1 (mediator of DNA damage checkpoint 1): p-Value 0.000253
- Fanci (Fanconi anemia, complementation group I): p-Value 0.000253
- Uimc1 (ubiquitin interaction motif containing 1): p-Value 0.000253
- Babam2 (BRISC and BRCA1 A complex member 2): p-Value 0.000333
- Pagr1a (PAXIP1 associated glutamate rich protein 1A): p-Value 0.000333
- Swi5 (SWI5 recombination repair homolog (yeast)): p-Value 0.000333
- Esco2 (establishment of sister chromatid cohesion N-acetyltransferase 2): p-Value 0.000342
- Fanca (Fanconi anemia, complementation group A): p-Value 0.000362
- Nfrkb (nuclear factor related to kappa B binding protein): p-Value 0.000412
- Trrap (transformation/transcription domain-associated protein): p-Value 0.000422
- Cdca5 (cell division cycle associated 5): p-Value 0.000442
- Ubr5 (ubiquitin protein ligase E3 component n-recognin 5): p-Value 0.000462
- Smc3 (structural maintenance of chromosomes 3): p-Value 0.000481
- Tfpt (TCF3 (E2A) fusion partner): p-Value 0.000581
- Atr (ataxia telangiectasia and Rad3 related): p-Value 0.00061
- Prkdc (protein kinase, DNA activated, catalytic polypeptide): p-Value 0.00065
- Fancf (Fanconi anemia, complementation group F): p-Value 0.0007
- Ppp4r2 (protein phosphatase 4, regulatory subunit 2): p-Value 0.000779
- Faap24 (Fanconi anemia core complex associated protein 24): p-Value 0.000819
- Mus81 (MUS81 structure-specific endonuclease subunit): p-Value 0.00114
- Smarcad1 (SNF2 related chromatin remodeling ATPase with DExD box 1): p-Value 0.00115
- Rps3 (ribosomal protein S3): p-Value 0.00135
- Spidr (scaffolding protein involved in DNA repair): p-Value 0.00138
- Rad51 (RAD51 recombinase): p-Value 0.0017
- Cdc45 (cell division cycle 45): p-Value 0.00199
- Mcm8 (minichromosome maintenance 8 homologous recombination repair factor): p-Value 0.00232
- Xrcc4 (X-ray repair complementing 4): p-Value 0.00245
- Ercc4 (excision repair cross-complementing rodent repair deficiency, complementation group 4): p-Value 0.00247
- Exosc6 (exosome component 6): p-Value 0.00269
- Sfr1 (SWI5 dependent recombination repair 1): p-Value 0.0032
- Zswim7 (zinc finger SWIM-type containing 7): p-Value 0.00346
- Rfwd3 (ring finger and WD repeat domain 3): p-Value 0.00388
- Rad18 (RAD18 E3 ubiquitin protein ligase): p-Value 0.00432
- Ticrr (TOPBP1-interacting checkpoint and replication regulator): p-Value 0.00475
- Tdp2 (tyrosyl-DNA phosphodiesterase 2): p-Value 0.00502
- Gm20431: p-Value 0.00534
- Mre11a (MRE11A homolog A, double strand break repair nuclease): p-Value 0.0054
